# CPC004 HA1E 6H-amlodipine besylate-10.0

Organism: Homo sapiens
Source: Enrichr library LINCS L1000 Chem Pert
Set type: genes differentially expressed after treatment with a drug or compound
Resource: https://clue.io/

Up-regulated or higher (79):
- ABCA4 (ATP binding cassette subfamily A member 4)
- ADRA1A (adrenoceptor alpha 1A)
- ALDH4A1 (aldehyde dehydrogenase 4 family member A1)
- APEH (acylaminoacyl-peptide hydrolase)
- ARHGAP28 (Rho GTPase activating protein 28)
- ATP6V0E1 (ATPase H+ transporting V0 subunit e1)
- BATF (basic leucine zipper ATF-like transcription factor)
- BET1 (Bet1 golgi vesicular membrane trafficking protein)
- BRD2 (bromodomain containing 2)
- CA12 (carbonic anhydrase 12)
- CACNA1D (calcium voltage-gated channel subunit alpha1 D)
- CACYBP (calcyclin binding protein)
- CAPN1 (calpain 1)
- CAPN10 (calpain 10)
- CBFA2T2 (CBFA2/RUNX1 partner transcriptional co-repressor 2)
- CCL25 (C-C motif chemokine ligand 25)
- CCNA2 (cyclin A2)
- CDK4 (cyclin dependent kinase 4)
- CEP76 (centrosomal protein 76)
- CIZ1 (CDKN1A interacting zinc finger protein 1)
- CLASP2 (cytoplasmic linker associated protein 2)
- CLPX (caseinolytic mitochondrial matrix peptidase chaperone subunit X)
- CLTA (clathrin light chain A)
- COL1A1 (collagen type I alpha 1 chain)
- COX7A2 (cytochrome c oxidase subunit 7A2)
- CTF1 (cardiotrophin 1)
- DEFB1 (defensin beta 1)
- DHX38 (DEAH-box helicase 38)
- DHX9 (DExH-box helicase 9)
- DSG2 (desmoglein 2)
- ECD (ecdysoneless cell cycle regulator)
- EDA (ectodysplasin A)
- ELP4 (elongator acetyltransferase complex subunit 4)
- EP400 (E1A binding protein p400)
- ERG28 (ergosterol biosynthesis 28 homolog)
- ETAA1 (ETAA1 activator of ATR kinase)
- FDPS (farnesyl diphosphate synthase)
- FN1 (fibronectin 1)
- FRS2 (fibroblast growth factor receptor substrate 2)
- GRM4 (glutamate metabotropic receptor 4)
- GZMK (granzyme K)
- HEMK1 (HemK methyltransferase 1, mitochondrial release factors N(5)-glutamine)
- IGF2BP2 (insulin like growth factor 2 mRNA binding protein 2)
- IL16 (interleukin 16)
- ITIH3 (inter-alpha-trypsin inhibitor heavy chain 3)
- ITPK1 (inositol-tetrakisphosphate 1-kinase)
- MAP2K2 (mitogen-activated protein kinase kinase 2)
- MEIS3P1 (Meis homeobox 3 pseudogene 1)
- NAXD (NAD(P)HX dehydratase)
- NBR1 (NBR1 autophagy cargo receptor)
- NCR3 (natural cytotoxicity triggering receptor 3)
- NOTCH1 (notch receptor 1)
- NRSN2 (neurensin 2)
- NRTN (neurturin)
- PLPBP (pyridoxal phosphate binding protein)
- PTK2B (protein tyrosine kinase 2 beta)
- RFC5 (replication factor C subunit 5)
- TANC2 (tetratricopeptide repeat, ankyrin repeat and coiled-coil containing 2)
- TAX1BP1 (Tax1 binding protein 1)
- TRIM13 (tripartite motif containing 13)
- ZBTB35 (zinc finger and BTB domain containing 35)
- ZNF783 (zinc finger protein 783)
- ZNF787 (zinc finger protein 787)
- ZNF79 (zinc finger protein 79)
- ZNF93 (zinc finger protein 93)
- ZNHIT1 (zinc finger HIT-type containing 1)
- ZNHIT2 (zinc finger HIT-type containing 2)
- ZNHIT3 (zinc finger HIT-type containing 3)
- ZNHIT6 (zinc finger HIT-type containing 6)
- ZNRF4 (zinc and ring finger 4)
- ZP2 (zona pellucida glycoprotein 2)
- ZPBP (zona pellucida binding protein)
- ZRSR2 (zinc finger CCCH-type, RNA binding motif and serine/arginine rich 2)
- ZSCAN12 (zinc finger and SCAN domain containing 12)
- ZWILCH (zwilch kinetochore protein)
- ZWINT (ZW10 interacting kinetochore protein)
- ZXDB (zinc finger X-linked duplicated B)
- ZXDC (ZXD family zinc finger C)
- ZYX (zyxin)

Down-regulated or lower (54):
ACSBG1 EIF4E2 FEV ANKRA2 APOOL LPGAT1 ARL4C ARRB2 CDC14B CHD7 RGS2 FAM149B1 SH3BP5 COBLL1 CLDN7 AKR1B1 ETV6 FMO2 BRD4 AKR1C3 ARID5B MPZL1 NALF2 ATXN10 CHRNA5
HLA-DMA MAPKBP1 PTPN1 ITPR1 CARMIL1 DDX6 FKBP4 CUL3 NQO1 LINC01565 BTN2A2 NPRL3 ATP2B2 ABCA5 ATP2B1 CDC40 CIB2 KCTD5 RIGI LDLRAD4 HNRNPAB XBP1 TSKU NOP14-AS1 URI1
DRAM1 CUL9 LHCGR ALDOA
